Set: CHEK1 knockdown 96h HA1E
Species: Homo sapiens
Database: Enrichr library L1000 Kinase and GPCR Perturbations
Set type: genes differentially expressed after knockdown, knockout, mutation or overexpression of the named gene
Resource: https://clue.io/

Up-regulated or higher (300):
CSNK1E, PCDHGA11, OR7C1, PAX3, MKRN3, SPAM1, ADRB1, GHRH, FOXL1, EEA1, CRYBA2, CEACAM21, SLC24A1, MATN1, SLCO1A2, ZSCAN32, OPRM1, PEX5L, BEGAIN, GFM1, REPS1, GPR45, CTAGE11P, RNF32, CACNA1A,
SPTB, SNRPN, MID1IP1, GTF2A1, TRIM15, GAPDH, ATAD5, SMUG1, ZNF550, PIK3R2, TRIM26, USP49, ZNF45, MASP2, FER1L4, AGAP2, MORC1, TULP1, SCAND2P, SLC39A9, ASB8, BCL2, MGAT3, DCLK2, GOLGA8G,
WARS2, MTNR1A, KCNK13, MUC6, CSF2RA, GBX2, EPHA5, RPL14, IFNA2, RO60, APPBP2, CDH15, SLC22A14, CMKLR1, MARCHF5, SPATA1, TBX1, GPR135, NXF2, LMAN1L, ADAM18, NAIP, CRHR1, ALX4, KLF12,
KAT8, ZNF221, ZBTB40, EFNB1, KCNV2, CDH12, SLC6A11, LOC1720, ASB4, PKDREJ, SMIM8, KRT84, FOXN3-AS2, DLGAP2, KLHL35, PIEZO2, RADX, FSTL4, SOCS7, DOCK6, OR2H2, SPIDR, MRAS, FCGR1A, UCHL5,
TF, OR11A1, ADRA1B, SLAMF8, ADGRB3, OR2B2, H2AC18, RBM17, LOC100130331, CDKL1, LRFN4, HCG9, OR1F2P, P2RY6, DPP8, TAGLN, PSORS1C1, CHRNA2, FLT1, CGREF1, AVPR2, CST5, RBMXL2, RAB26, SNCA,
GNGT1, TBC1D29P, ESRRG, CERNA1, FZD5, IRGC, ZNF137P, DNAJC28, ABCC5, TAS2R14, FLJ20712, QTGAL, LOC100506571, SUV39H2, TREM1, WIZ, OR2F2, PCDHB17P, KIF24, GIT2, XYLB, GLRA1, PRO2012, HRH2, KRT19P2,
CES1, AP4E1, SLC18A3, GRIK5, RND3, KPNA5, SLC5A7, S100A12, DENND6B, ZC3H7B, RPAP1, PDX1, GAP43, CIITA, MAU2, PCDHA2, GOLGA6A, POU2F3, GDF9, SH3GLB1, NUP50, KLHL9, RPGRIP1, CASP2, RNASEL,
SLC1A7, BPNT1, PRO2964, TACR1, MZF1, ZNF562, MRPS11, DGCR6L, PCNX2, NEURL1, SIRT7, HRH4, KCNA1, MGC4859, PTPRJ, BTF3P11, RBBP9, TRPC5, ZNF304, CYP1B1, TNFSF9, PCDHB8, PDIA2, CDH8, NPR3,
HCN4, APOO, FIG4, SUMO3, MYO7B, PVT1, OR1A2, PCDHGA3, HDC, MSI1, SHOX, RAB40A, ZFHX2, BMPR2, FBXW2, NR0B2, CEBPE, TAB1, CASP5, RBM28, MC3R, GIP, KIF22, KIAA0513, TBX10,
CACNA1G, MSTN, ZNF235, CORT, JHY, NRIP2, CTRL, IL25, CCDC82, TAC3, PACS1, TEX41, MYCN, HEXA-AS1, WRNIP1, OR7A10, DIAPH2-AS1, SLC9A3, AMELX, ATXN3L, SLC25A30, ROBO4, IL17A, TOPBP1, ACTL7B,
CNGA3, NPY6RP, HCG4B, SYT12, WDR41, CCL8, EXOSC4, SMG7-AS1, SLC2A4, CDC34, SOX21, FZD3, KLF17P1, HYDIN, CACNA2D1, PREX2, ALDOC, ICE2, EXO5, TBR1, IGSF9B, GRIK1, RAX, BLTP2, ACOT11,
ASMTL-AS1, KRT35, SOCS3, KCNK10, SOX5, ARHGEF15, LCOR, PCDHGB6, MMP15, VEGFA, ENTREP1, NAG18, IFNW1, ZNF79, NUDT7, SRD5A3, FLRT2, OR7A17, FSCN2, KCNG1, IL17B, NPY2R, HES2, DRD3, TSPY1

Down-regulated or lower (300):
A2M, MBL1P, IGHV5-78, COX10, MGAT1, BIRC5, IL3, FSD1, DARS2, RAD52, CDK19, SVIL, HOXC11, KRT23, AOPEP, INO80B, SCML2, LENEP, ASIC3, PSMA1, ZWINT, TMEM176B, PAGE4, BLMH, AMELY,
RPL9, MEST, ART4, UTP14A, RPSA, CAPN7, MINAR1, SERINC1, PHOX2A, PRORP, SAR1A, CIAO3, ECI1, CT55, PKN1, CAP2, HTR1D, ZDHHC4, LARGE1, RPS3, ACAT2, RARRES2, DCAF11, DZIP3, NIN,
PAX9, ASAP3, DUSP11, ARL3, WDR6, MYO1C, ILK, ZNF91, BSG, PRKCA, RRM2, EXOSC7, YIPF6, LOC79999, TRMT5, POMT1, SACM1L, LAMB4, RPS13, GLO1, LOC730227, TACC1, SGPL1, FGF3, ADM,
FXYD6, SHMT1, SDHA, POLL, H2BC14, MCM2, ST20, PRDM5, TUBB6, ACADVL, OCRL, DNASE2, UBE2J1, P3H2, HOXB9, PITPNA, ERI3, TMEM127, PTGDS, GP6, NECTIN1, EMC9, MUC3A, GOLGA4, USF2,
CCKAR, PHB2, TPI1, SIPA1, SLC9A5, LOC100131532, CFTR, RPS3A, CMPK1, NCLN, GRTP1, NXN, CCSER2, AIFM1, ADAM9, LIMS3, CFHR5, PARP1, PTMA, SPON2, TTLL4, SCLY, CAPZB, ADGRA2, CRABP1,
STAMBP, PUF60, RPL27, HOXB2, VPS39, CLINT1, THBS3, FLVCR2, CYP2C19, TMEM151B, NPPC, TRAV8-3, PANK2, GJA1, HEBP2, MGST3, EXT2, SMARCB1, OTUB2, HNF1B, ASRGL1, ITGA9, P3H3, FKBP4, FGF18,
RACK1, NDUFA10, GPT, CHST12, CDKL5, COPS6, IGBP1, ULBP1, ZDHHC3, SORT1, RPL7A, ZNF211, MRE11, TOP3A, FARP1, RPL11, SFRP4, ITGA3, HSD17B10, ACTR1A, STON1, RNF38, RPS17, PFAS, PSMB6,
ATP1A3, CALR, MSN, GCGR, SCGB2A1, CRTAP, ORC5, EIF3G, CD9, SLURP1, NAP1L1, PNPLA6, FOXI1, TIMELESS, DNAJB12, ACP2, PGRMC1, CCN1, MAPKAPK5-AS1, SORBS1, PCCA, UTP11, MT2A, RAD54L2, HAS2,
NABP2, AGPAT1, ING1, ESYT1, KRT18, EYA3, POMT2, QPCT, USP5, RNF5, DRG2, MRPL4, COQ3, TUT7, HAND1, WASF2, FAIM2, GMPS, HS1BP3, PDE6G, DDX50, AMIGO2, PTPA, IRF2BP1, PRRG2,
TULP4, LIG3, LIMD1, SERPINH1, SCN4A, NDE1, VOPP1, CHAT, CHCHD3, LPAL2, OR1A1, SLC2A6, SDC4, UGP2, APPL1, NEIL1, GSTT1, VEGFB, CRYBG1, GPX5, PLEKHO1, SLC17A1, RPS24, DNMT3B, SARS1,
ATP5F1B, CD63, DOK5, QRICH1, RPS29, ATP1A1, NRBF2, ZNF83, THTPA, TBL2, ARIH2, CREB5, CEACAM3, IRF2, B3GAT3, RABAC1, CDKN2A, FLJ11710, COPS3, GNB1L, GSN-AS1, F10, KIF14, CABIN1, RPL39L,
SERPINF2, CMAS, DNM1, PTTG3P, PFKFB3, RPS6, MTNR1B, MED8, C16orf95, DIPK1A, RBM10, CCDC86, UFSP2, ZNF771, ITSN1, NAGLU, PFN1, FLNC, HRC, ARHGDIB, SEZ6L2, COPB2, PNPLA2, ZNF783, CALCOCO1
